biotin
Homo sapiens, DSigDB

Evidence: expression signature from Connectivity Map microarrays

Down in HL60 cells (1):
SLC16A3

Down in MCF7 cells (16):
BLTP2, CFDP1, GNL3L, GUSBP3, GUSBP9, LOC100653061, LOC613037, MEX3D, NPIPB11, NPIPB3, NPIPB4, NPIPB5, SKIL, TDRD1, TRMT2B, ZNF652

Up in MCF7 cells (7):
- S100A8 (S100 calcium binding protein A8)
- RCC1 (regulator of chromosome condensation 1)
- PIP5K1A (phosphatidylinositol-4-phosphate 5-kinase type 1 alpha)
- AP1S1 (adaptor related protein complex 1 subunit sigma 1)
- S100A7 (S100 calcium binding protein A7)
- CWF19L1 (CWF19 like cell cycle control factor 1)
- STK16 (serine/threonine kinase 16)

Down in PC3 cells (2):
EEF1D, RPL14

Up in PC3 cells (13):
- ATP6V1A (ATPase H+ transporting V1 subunit A)
- CANX (calnexin)
- FKBP1A (FKBP prolyl isomerase 1A)
- ILF3 (interleukin enhancer binding factor 3)
- KLHDC10 (kelch domain containing 10)
- LIMD1 (LIM domain containing 1)
- NOTCH2 (notch receptor 2)
- PTP4A1 (protein tyrosine phosphatase 4A1)
- PXN (paxillin)
- SKP2 (S-phase kinase associated protein 2)
- TMED2 (transmembrane p24 trafficking protein 2)
- UBE4B (ubiquitination factor E4B)
- YWHAE (tyrosine 3-monooxygenase/tryptophan 5-monooxygenase activation protein epsilon)
